# LJP005 MDAMB231 3H-crizotinib-10

Organism: Homo sapiens
Source: Enrichr library LINCS L1000 Chem Pert
Set type: genes differentially expressed after treatment with a drug or compound
Resource: https://clue.io/

Up-regulated or higher (60):
S100A10, GALNT12, GDF15, CDKN1A, APOE, P4HB, PGD, RBM47, CLEC11A, STX1A, NEFL, TNFAIP3, AKR1C3, OBSL1, ISYNA1, TFPI2, CYBA, PCSK1, SNAP25, MSX1, RUNX1T1, CADM1, HLA-DQA1, CXCL5, FKBP11,
NFKBIA, NFIL3, HS3ST2, IGFBP2, TIPARP, STS, PTGDS, OAT, NR3C1, IGFBP5, PRSS21, FBP1, CIAO3, AKR1B10, APOC1, NHERF1, ANXA2, ARL4C, INSIG1, CA12, DDIT4, KDM5A, DUSP4, OLFM1, H2BC5,
SCG3, ALDH2, MXRA5, SELENOW, IL1R1, PPP1R13B, TSPAN7, DBI, KCNK3, ALDH1A1

Down-regulated or lower (65):
- ADRB2 (adrenoceptor beta 2)
- AHR (aryl hydrocarbon receptor)
- ANXA3 (annexin A3)
- AURKA (aurora kinase A)
- AZGP1 (alpha-2-glycoprotein 1, zinc-binding)
- BIRC2 (baculoviral IAP repeat containing 2)
- C6orf120 (chromosome 6 open reading frame 120)
- CASC3 (CASC3 exon junction complex subunit)
- CBR3 (carbonyl reductase 3)
- CCNF (cyclin F)
- CDC42EP3 (CDC42 effector protein 3)
- CDK5R1 (cyclin dependent kinase 5 regulatory subunit 1)
- CIRBP (cold inducible RNA binding protein)
- CLCA2 (chloride channel accessory 2)
- COL4A5 (collagen type IV alpha 5 chain)
- CSNK1E (casein kinase 1 epsilon)
- CXCL14 (C-X-C motif chemokine ligand 14)
- DDX17 (DEAD-box helicase 17)
- DNAJB1 (DnaJ heat shock protein family (Hsp40) member B1)
- EED (embryonic ectoderm development)
- ENPP4 (ectonucleotide pyrophosphatase/phosphodiesterase 4)
- FBXO9 (F-box protein 9)
- FKBP5 (FKBP prolyl isomerase 5)
- FOSL1 (FOS like 1, AP-1 transcription factor subunit)
- FXYD3 (FXYD domain containing ion transport regulator 3)
- FZD7 (frizzled class receptor 7)
- GNAI1 (G protein subunit alpha i1)
- GPRC5A (G protein-coupled receptor class C group 5 member A)
- HES1 (hes family bHLH transcription factor 1)
- IFITM3 (interferon induced transmembrane protein 3)
- IKZF1 (IKAROS family zinc finger 1)
- KDELR3 (KDEL endoplasmic reticulum protein retention receptor 3)
- KRT17 (keratin 17)
- KRT23 (keratin 23)
- MAGEA3 (MAGE family member A3)
- MAGEA6 (MAGE family member A6)
- MARCKS (myristoylated alanine rich protein kinase C substrate)
- MAT2A (methionine adenosyltransferase 2A)
- OSBPL3 (oxysterol binding protein like 3)
- OXTR (oxytocin receptor)
- PDGFC (platelet derived growth factor C)
- PEG3 (paternally expressed 3)
- PIP (prolactin induced protein)
- PLAT (plasminogen activator, tissue type)
- POLE2 (DNA polymerase epsilon 2, accessory subunit)
- PRKACB (protein kinase cAMP-activated catalytic subunit beta)
- PRKAR2B (protein kinase cAMP-dependent type II regulatory subunit beta)
- RASSF2 (Ras association domain family member 2)
- RNASE1 (ribonuclease A family member 1, pancreatic)
- RPS11 (ribosomal protein S11)
- S100A7 (S100 calcium binding protein A7)
- SEH1L (SEH1 like nucleoporin)
- SELENOP (selenoprotein P)
- SLPI (secretory leukocyte peptidase inhibitor)
- TACSTD2 (tumor associated calcium signal transducer 2)
- TAGLN (transgelin)
- TBP (TATA-box binding protein)
- TCN1 (transcobalamin 1)
- TFAP2A (transcription factor AP-2 alpha)
- THBS1 (thrombospondin 1)
- TM4SF1 (transmembrane 4 L six family member 1)
- TMEM123 (transmembrane protein 123)
- TUBB2B (tubulin beta 2B class IIb)
- ZFP36L2 (ZFP36 like 2 zinc finger CCCH-type)
- ZNF318 (zinc finger protein 318)
